# EMP3

Organism: Homo sapiens
Source: CM4AI KOLF21J CRISPRi Gene Perturbation Atlas, Harmonizome

Up-regulated genes (275):
GPR68, FAM81B, ARHGAP31, NPR3, ARHGDIB, ADAM8, NBPF19, HRH4, GNAT2, CACNG2, IL21R, OPHN1, GOLGA8O, ERFL, ATXN2, WNT16, CA2, ABHD15, OVCH2, LDB3, MIOX, C8orf89, GARIN1A, UCP3, VSTM2A,
ABCC1, GFUS, RTBDN, IFIT3, COL19A1, SORCS3, TWIST2, ABCC9, ITLN2, RCOR3, NEFH, ZBTB16, C2CD4D, IMPG2, PLET1, ST8SIA4, GPRC5A, C9, ATP10B, TMEM86A, SPINT4, PTPRH, ADSS1, ITGBL1, L3MBTL1,
UNC13C, G2E3, BAHCC1, CYP4Z1, AP5S1, HSD17B1, GRXCR2, TMEM192, AADACL3, DNAH11, KANSL1L, ASB12, C16orf54, MLIP, AKR1C1, NR1H4, AQP5, FGR, CCDC175, COL17A1, FAM9C, OLAH, GPR150, SLC6A17, NPAP1,
RTN4RL1, ASPA, CNDP1, ACIN1, TTLL12, FAM167A, NOCT, SLC22A11, EDRF1, ABLIM1, UGGT2, PBXIP1, ZNF432, GOLGA8H, B3GALNT1, DYTN, TAF6L, MED1, CBL, ALPK1, VSIR, NTN3, CSMD2, TMEM176B, C7,
PKD1L3, H2AC4, PPP1R3G, ZNF789, CYSRT1, OR2AT4, BCAT1, OR8D4, SP100, RHEBL1, MYLK2, DSG3, GLP2R, CDKN2A, MAB21L3, SMARCAD1, ACTN4, ADCY4, DRC5, SYNE3, MED12L, PMP2, FCRLB, ANKRD53, SAT2,
FCMR, CLDN2, SEL1L3, PRSS55, TPPP, GSTM2, APOOL, ALS2CL, CD160, SLC35A3, SLC51B, SGMS2, CYP26A1, SMPD1, RUMY4, IRF8, FUT3, SH3TC2, PTPDC1, TRPV5, CHRNB2, CCDC158, IL32, SNTN, GPAT3,
CDH5, B3GALT2, DAB2IP, CLSTN1, RHCG, GMNC, ZFP28, LRRC66, TGFBR3, PTGFR, FKBP6, SLC36A2, SCN10A, CFAP47, CALCA, GNLY, LRRC43, DES, PLA2R1, C7orf33, GREP1, EOLA1, DMRT1, SPATA31G1, TNK2,
EBF4, PDE1A, AOC2, CRLF2, TEX50, POU5F2, GMFG, DND1, NLRC3, MROH7, UBE2L5, RBPJL, CREB3L3, PLA1A, VPS39, NWD1, CBY3, PLCZ1, BICD2, DRD3, NPEPPS, SV2B, ACOT1, NRN1, SPINK1,
ADAMTS6, ETV6, ROPN1B, KYAT1, KLK11, PRICKLE4, SIDT2, SLC22A9, SLC22A7, ICAM5, MMP17, RGPD5, SULT1A4, APOL6, ANO9, LEP, CALB2, DPPA3, INPP5B, KRT24, STOML3, CAPN9, CCDC141, HCST, CCDC40,
RASSF2, RASGRF1, TMEM236, MOB4, CPED1, SHLD3, KCNIP2, FMO3, DCST1, TBX15, C7orf57, CALR3, CHD9NB, ENTPD6, PTPRG, TMEM178A, CPO, CC2D1A, SPACDR, FAF2, RFPL1, C17orf114, ROS1, FAM209A, PPP1R3A,
SGPP2, CCDC9B, MORN4, RHD, MAGI3, STAR, C1QL3, CCDC177, LY96, KAT5, EPPIN, SEC16A, PDCD1, EFCAB12, NOM1, NHLRC2, KISS1, TMEM271, OR2AG2, ZSCAN22, ULK1, MYL5, B4GALNT2, ZSCAN16, ACTL7A
